Organism: Homo sapiens
Source: Enrichr library LINCS L1000 Chem Pert
Set type: genes differentially expressed after treatment with a drug or compound
Resource: https://clue.io/

Up-regulated or higher (57):
ACSBG1, AGRN, ARL2BP, ART3, B3GALNT1, BABAM2, BAX, BAZ2A, CACYBP, CAD, CALY, CCHCR1, CD40, CD84, CEP85, CNNM3, COCH, COL10A1, COL16A1, DKFZP434A062, EIF3G, FAM120A, FYN, GABPB1-IT1, GCAT,
GFRA3, GNRHR, GYG2, GYS1, H2AC16, HAX1, HBB, HDC, HES1, HUS1, IGFALS, INHBE, INTS9, ITGA2B, KCNJ12, KIAA0753, KNL1, LDB3, MLN, MPP3, MYO1F, NCR1, NR0B1, PGAM1, POLR2I,
PUF60, TANC2, TCF12, TCP11L1, TLE6, XBP1, XPNPEP2

Down-regulated or lower (36):
ADCY9, ADSS2, AGO1, ANKRD12, ARHGAP28, ASPA, ATP2B1, ATXN1, BAHCC1, BRD4, BTBD3, C1RL, CASKIN2, CD81, CHD3, CHRNG, CLN3, COPZ2, DBH, EGFR, FAM234B, GAPDH, GAS8-AS1, GDPD5, GNAI3,
HTT, ITSN1, LCOR, LIMCH1, LSM14A, NPR2, OTOF, PRRC2C, RAB11FIP2, RPAIN, TCF20

Gene set: CPC007 HT29 24H-structure possibly contains amino acid derivative which is not supported in current version!-10.0
